Screen: Cell-essential genes in G-402
Species: Homo sapiens
Database: BioGRID ORCS
Description: The 33 cell line GeCKOv2 dataset from PMID:27260156 was re-analysed using the CERES method in PMID:29083409 and this CERES dataset was loaded into ORCS. To identify gene hits at an FDR < 0.05, ORCS estimated FDRs for the CERES GeCKOv2 dataset using customized gold-standard positive and negative sets of genes. The custom positive set included genes essential in at least 90% of cell lines in both the CERES Avana dataset (PMID:29083409) and the 10 cell lines included in Bertomeu et al. (PMID:29038160). The custom negative set included genes essential in zero cell lines from one of the two datasets and in <=10% of the other dataset. Genes scoring among the top 1,500 in >10% and at least two cell lines in either of the following three studies were further filtered from the negative set: PMID:27260156, PMID:27760321, PMID:28162770.
Cells: G-402 (Renal Cancer Cell Line)
Setup: Timecourse, 21 Days
Phenotype: cell proliferation
Library: GECKO v2 (CRISPRn, knockout, Cas9)
Format: Pool, negative selection
Genes scored: 17627
Analysis: CERES
Hit criterion: Score.2 (FDR) < 0.05
Study: Aguirre AJ (2016), PMID 27260156

Hits (1880):
BUD31, NOP16, ISY1, CCNA2, PRPF19, MYC, RPS19, GAPDH, UBE2I, HNRNPU, RPL38, SFPQ, PRPF38B, RPL13A, FBL, ATP6V0C, AFG2A, RPL32, POLR2D, RPL18, CLEC18C, RPL3, PES1, RPS11, GEMIN5,
DDX41, RFC5, RPLP0, ALDOA, KPNB1, LONP1, CTDP1, WDR82, NFS1, RPL34, PSMB5, POLR3A, AK6, SPATA31A7, SF1, PTPMT1, UBL5, NELFB, IMP4, RPS20, SNRPF, SMU1, NUTF2, DHX15, CCT8,
RPL9, DNM2, EIF3D, LSM2, RBM39, RPS24, HEATR1, CDC16, CCT4, CTAGE8, BRF1, SF3B1, SART3, EIF3I, NUP93, CDC23, RPS28, SNRPD1, RACK1, RAD9A, EIF2B2, SPC24, POLR3H, PCNA, RPL6,
RPS18, RPL8, POLR2E, DUT, SF3B4, RPL37, CIAO2B, DHDDS, UBE2M, HSPA8, POLR1E, PMPCA, TCP1, AP2S1, RPS5, PSMB3, POLR2L, PSMA6, LSM11, RMP64, ASH2L, SNRNP25, RPL30, PPP4C, NLE1,
GMPPB, DARS1, DDX49, DTYMK, MED30, RNPS1, VPS28, CHEK1, MAX, RPL12, RPL37A, RAN, ISG20L2, LSM7, POLR2C, POLR1H, ANAPC4, CRCP, SNRPC, VPS25, EIF6, NOP58, SRSF3, CHMP2A, COPA,
RPS13, PSMB4, NDOR1, NOP56, SRSF1, ECD, METTL1, MED8, GTF3C1, CPSF2, PSMB1, RPL13, PSMA5, MAD2L1, PSMD12, NPAT, RPF2, CDC45, POLR3K, GOLGA8N, RPL23, IPO13, TNFRSF13C, VPS4A, CAD,
SEC61A1, PHB2, MRPS21, TRAPPC1, DDX21, MDM2, WDR59, PLK1, PRPF8, PRIM1, TICRR, IARS1, LARS2, MRPL18, ARMC7, DCAF13, XAB2, RPL19, GPX4, EXOSC10, HINFP, TOMM22, POLE2, RPL24, TSR1,
RPS15A, GTF3C4, PDRG1, KNL1, PSMB7, ARL2, PPAN, PABPC1, AFM, UPF1, RFC3, AGAP6, DBR1, NCAPG, WDR74, RRM2, NAA30, SOD2, DDX20, RBM25, BIRC5, RPL7, NFYC, PTPN23, NAA25,
CMPK1, MSTO1, HAUS3, TRMT112, DHPS, HAUS1, EIF3B, HARS1, TPI1, INTS8, RNMT, GTPBP4, NOL6, RBBP4, DHX8, TRMT5, PKMYT1, RPS3, SNRPA1, HSPE1-MOB4, SCD, ATP6V1B2, EXOSC8, CTU1, RPL36,
DAD1, ABT1, YARS1, TSEN54, TRAPPC8, TAF8, WDR33, HUS1, SUPT6H, CIAO1, ARFRP1, XRCC6, ANAPC2, GBGT1, PAK1IP1, POLR2K, SF3B5, NCAPG2, ECT2, TUBGCP4, RPP38, MRPL57, ELP6, CDK2, NUCLEOLIN,
EIF2B5, VMA12, SBNO1, ORC6, NOP2, RPL4, WDR43, FNTB, UFD1, MRPS24, RRP9, RPP14, MCM7, SRSF2, RFC4, TPX2, PSMC4, PDCD2, RTCB, UBA52, TUBG1, CDC20, NUS1, CCT2, CDIN1,
RIOK1, PFN1, AGAP5, INTS6, ERH, PABPN1, CABIN1, RPP21, SMC2, IARS2, RPS21, HYOU1, RPL27, SLC7A6OS, SNU13, NAE1, HNRNPK, DHX33, RRAGA, RMP24, PSMC3, HNRNPL, BCAS2, PTMA, TP53RK,
SNRPD3, NOB1, PSTK, ST20-MTHFS, ATP6V0D1, WDR55, NUP85, MARS2, RBM14, CARS2, CHMP6, LETM1, PTPA, TBL3, PGAM1, ATP5PB, MDC1, MED21, SYMPK, RSL1D1, CENPW, TAF1B, RTF1, SRSF7, GINS3,
PPM1G, ORC1, SNRPG, RSL24D1, GINS4, USP7, RPS27, GFER, MRPL39, SPOUT1, RUVBL1, EIF1, IMP3, PSMG4, NRF1, RPS10, EMC6, TBC1D3F, COASY, RIF1, CAPZB, VPS72, COPB2, EIF2B4, RPS26,
RPL29, RPL27A, GINS1, CENPM, GAR1, EIF2S1, DDX59, RPS8, RAE1, U2AF2, CPSF3, TUBE1, MFAP1, SRSF6, PSMD8, KANSL2, TONSL, GPS1, BARD1, POLR1C, USPL1, GLE1, PSMD7, NSMCE3, ERCC3,
SNUPN, NIFK, CDCA8, RRP36, RPLP2, SRP9, SDAD1, TINF2, CEP97, RPA1, ARIH1, SMC4, ACTR6, RANGAP1, WDR70, RPS29, POLR1F, POLD3, CSNK1A1, NSMCE1, PHB1, WDHD1, COA7, PCDHGA4, DROSHA,
MRPL10, UTP18, AURKA, SSU72, RPL7A, EXOSC2, NAA50, POLR3B, DPAGT1, RBX1, GFM1, SETD1A, NDUFS5, CSTF1, FARSA, TOP2A, PEDS1, DDX10, NMD3, MCM3AP, FXN, NVL, NPLOC4, WDR3, CDS2,
DDX27, TMA16, SMNDC1, LSM8, MRPL12, SNAPC2, LIAS, RPL18A, RPS14, PA2G4, HSPA5, CHAF1B, GNB1L, ATP5F1A, SOD1, PRPF6, RPS16, SRRM2, DMAP1, PPIL1, ATP5ME, TRAIP, CENPL, OSGEP, RPL26,
ELOB, AASDHPPT, RCC1, POLR3E, RPS23, MIOS, RABGGTB, UQCRC1, SMC6, XPO5, HJURP, PFDN6, NOL12, EIF5, NHLRC2, RBM17, RPA2, NARS2, TOMM20, GTF2H3, SCO2, KRR1, POLR2I, PGS1, GRPEL1,
INCENP, PCF11, MZT1, AHCY, PPP1R10, VCP, MAK16, CMTR1, GNL3, U2AF1, GABPA, TRIAP1, SEH1L, COPS4, GPN3, RUVBL2, NOM1, VMA22, EEFSEC, PSMA3, COPS6, GTF2A2, NIPBL, GNL2, TMX2,
TAF13, PRMT1, NOL8, GRWD1, RAD51, MRPL38, DIMT1, PFDN2, UTP20, CENPE, SKP1, YARS2, LIN37, HNRNPH1, MRPL53, COQ2, TMED2, INTS13, PRELID3B, TEDC1, EFL1, PIK3R2, LARS1, RPS25, SARS1,
ACO2, SNW1, RPL36AL, ZFP82, CDT1, WDR12, NIP7, SNRNP40, TAF5, SRSF10, NAA20, IPO9, RPL28, SNRNP27, PRPF3, BRAT1, TBP, FEN1, NOP10, URB1, PCID2, WDR4, POLR2B, SYS1, HSCB,
SRRT, YBX1, HMGCS1, CTCF, NELFCD, DDX56, UTP4, PDCD11, TIMM29, NDUFB10, TUT1, BRD4, PRPF4, ALG2, PHAX, ANAPC5, GPATCH4, DHX9, PSMD1, CDK9, PSMC2, E4F1, PSMA7, RPA3, ATP5MF-PTCD1,
TXNL4A, ZBTB17, NOC4L, EMC1, QARS1, SRSF11, RPL35, POTEG, KAT8, MAP2K3, COPE, MTOR, RPS7, INTS9, THOC3, PDGFRA, DNLZ, STX18, SHQ1, PWP2, GARS1, DONSON, RBBP6, GOSR2, PSMD14,
CEBPZ, MAD2L2, SMC5, LTV1, SPC25, VPS13D, CUL2, MCM2, PMPCB, MED17, AIRIM, MCM6, MRPS16, HYPK, POLE3, VMP1, EXOC8, CDC7, RPL31, ACTL6A, RPL15, TRAPPC3, UROD, KARS1, EXOSC5,
PSMC5, COPS3, MRPL47, NUP35, RAD21, TTF1, CHMP7, KANSL1, CDC27, CDIPT, GUK1, PTPN11, DAP3, MRPL36, DBF4, LRR1, SUPV3L1, SEC61G, POLR1B, HNRNPC, POP5, DNAJA3, SNRPB, UTP3, FDX1,
TEFM, ELP3, SNRNP35, ATP5F1B, MRPL34, RRP15, TAF12, HDAC3, BANF1, LIG4, WDR1, THAP11, HID1, NUP160, MCM5, DHODH, YKT6, PPP2CA, ZCCHC9, ATP1A1, ISCA2, BUB1B, SRP54, INTS2, LSM4,
SLC25A19, SPDL1, NDUFA13, EP400, ELP5, CSTF3, EIF4A3, MEPCE, NEDD8, BORA, UBA3, DHX38, WDR77, EED, EWSR1, MTRNR2L3, POLD2, SS18L2, POLD1, GPN2, PSMB2, SSRP1, HAUS4, ELL, ATP6V0B,
NPIPA5, MED20, THAP1, AHCYL1, BMS1, RRM1, RRAGC, RPN2, RARS2, MCM4, RPAP2, SNAP23, YY1, KIF23, DLD, NELFA, EIF3A, WARS2, PNKP, MRPS30, ELP2, CDK1, BDP1, COX6C, IDH3A,
MED11, EXOC7, HAUS8, SNRNP70, COX15, RPL7L1, PPP1R12A, USP5, NSMCE2, PIGS, PUF60, SLC3A2, TRIP13, POLE4, HMGA1, MED19, TCOF1, MIS12, NXF1, SRPRA, PSMD4, NUDT21, NUTM2A, SRCAP, RPUSD4,
NOP14, EEF1B2, INTS15, DDX55, RPL35A, GTF3C5, USP39, ELOA3BP, RBM8A, PPP4R2, MRPS23, NCBP1, MTRNR2L1, CDAN1, TBCC, SDHD, PFDN5, SOHLH2, THAP12, GTF3C3, DDX42, SF3B2, WASF2, IL1B, KIF11,
RPL11, COMMD3, COG4, DDX46, SF3A3, TTI2, MRPL54, CHERP, TADA3, MRPL44, DARS2, SMC3, MDN1, MRPS12, UBE2D3, EIF2B1, PPM1D, SRP72, WDR18, TIMM23, ATP6V1H, DIS3, TSG101, POP7, EIF4G2,
SLC25A3, EIF4E, H3C13, TSLIG2, NXT1, DOLK, CDK12, DIDO1, PELO, KTI12, PPP2R1A, TEDC2, TRIR, MIS18A, UQCRQ, PPWD1, BUB3, MRGBP, PLEKHG2, CPSF4, CDK4, GEMIN4, METTL14, CCNH, FARSB,
DCTN5, EIF4A1, MED26, MED9, UBA2, RPAIN, DENR, RBM18, ORC5, TUBB, TEN1, AURKB, NCAPD3, DDX24, DDX47, LTO1, UBE2K, ADPRS, RBBP5, TUBGCP3, WDR46, MED31, PPIH, ATP5PO, NSUN5,
PPP1CB, XRN1, NDC80, ZNG1E, PIGW, POLR2J, CPSF6, EBNA1BP2, CIAO3, ZNF574, POLE, ATP2A2, PPIL2, NDUFAF3, METTL17, COX5A, H3-3B, MRPS28, COPB1, WASHC2C, COG1, POC1A, CHORDC1, SEMA6B, SRP19,
FGFR1, SFSWAP, SEC61B, SAP30BP, TMA7, NSF, NUP155, ZNF830, TFAM, PSMD3, NUP62, SKA1, MZF1, UNC119, SENP6, VPS29, RPS3A, RPS12, MED4, SLC25A22, TRAPPC4, RPS15, FPGS, PSMA1, PRDX1,
TOMM40, CFAP20, CCDC59, MASTL, VARS1, UBB, CNOT3, HNRNPF, XRCC2, CCT5, PSMG1, TICAM2, TSR3, POLR2G, SDHC, ATP13A1, SGF29, OR4F16, MRPS6, POLR2J3, MRPS11, PISD, EXOSC4, CHRNG, CWF19L2,
WDR75, CHMP4B, ELP1, ALG11, PCDHA1, WDR7, MRPL40, RFK, SNAPC3, PPRC1, BICDL2, NDUFS8, EXOSC1, GTF2B, ICE1, NAA15, CCDC12, VRK1, ZSWIM8, PRPF38A, RPS27L, ARPC4, PRPF40A, MRPS18A, SON,
SMARCA5, OSBP, RPL14, GINS2, OR4F4, CINP, TRIM28, NR2C2AP, TMEM258, SARS2, TRMT61A, ZFR, RBM14-RBM4, DCPS, CTU2, CKAP5, SPCS3, KRTAP5-11, NUBPL, GGT1, EEF2, STN1, SNRPD2, WEE1, NAA38,
DDB1, DSN1, UBE2J2, PSMA4, NAPA, SMG7, DDX6, UTP25, TWNK, PNO1, SF3A2, FDX2, DYNC1H1, FUS, DHX36, DNAJB12, GET3, CTNNBL1, HTRA2, DHFR, ZNF84, MRPL21, DYNLRB1, H2AZ1, POLR2H,
NRDE2, MYBBP1A, TNPO3, FANCL, TUBGCP6, DESI1, PLEKHJ1, DHX16, NDUFS2, CDC123, FKBPL, PRPF31, RRS1, NDUFAF7, BTAF1, TARS2, SASS6, KDM8, CSNK2B, LIPT1, LAMTOR3, MARCHF5, NGDN, CENPN, SPRTN,
COX4I1, EXOSC7, COA5, FANCE, SACM1L, ELOF1, TAMM41, TARDBP, PSMD2, UBA5, NEMF, GSPT1, YEATS4, MYBL2, REV3L, NUP54, NDC1, SDHAF2, RPN1, NUBP2, MTIF2, TRIM37, WRAP53, RTEL1, SNF8,
ENO1, ARPC3, TRNT1, GEMIN6, MTG2, CCNK, TIMM10, SUMO2, RPL23A, EXOSC6, MRPL42, WDR24, CNOT2, METTL16, SART1, CENATAC, SNAPC4, SAP18, RPS19BP1, MRPS31, POTEF, MED15, RBM42, EAPP, CDC5L,
ACTR2, UBE2Q1, UBE2N, NDUFAF1, SLC25A26, ZBTB35, TAF11, PSME3, DDX5, ACTG1, CERS1, FIP1L1, GTF2E2, MRPL46, ZZZ3, DNAJC17, SUPT4H1, SDE2, MED7, SLC25A28, MED1, CDC25A, FAU, CEP57, MRPL17,
FTSJ3, PRMT2, GTF3C6, PPIL4, SAMD4B, CUL1, POLRMT, PMM2, STIL, ESPL1, RNGTT, UBE3D, TSEN34, SNAPC5, ABCE1, MRPS25, NEDD1, RMI1, OGA, CCSER1, NDUFV1, RPLP1, RPS6, SEM1, NDUFB9,
COG3, RPL10A, FAAP100, SCFD1, ARCN1, NUP153, DPH3, EXOSC9, CIP2A, PSMD6, TAF3, H2AC13, NSUN4, REX1BD, TRIM6-TRIM34, RUMY1, UBR4, DET1, MTO1, TUBD1, DDX52, COX7A2, MCM3, NDUFA5, MRTO4,
TPT1, ERCC2, H4C15, STRIP1, PROCA1, KRTAP9-2, SUPT16H, SEPHS2, USB1, RPF1, STT3A, AAMP, COA3, BLTP2, TSLIG3B, DYNLL1, GGPS1, SKA3, EIF2B3, CA5A, TPR, H2AC12, CYCS, PDCD2L, SLC7A5,
EPX, CEP120, GPR61, DCAF5, CLCNKA, MRPL28, PTTG1, UBIAD1, TUBA1B, EIF3H, TOP1MT, ZNF665, CALM3, UPK1A, BRF2, NOP9, IST1, FOXRED1, ZNF217, SYNPO2L, NCAPH, MRPL9, CCT6A, NDUFB8, HSPA9,
CENPC, SSB, VARS2, SNIP1, ALG14, DCTN3, CWC22, ETF1, TCEA2, NFYB, OIP5, POLR2A, FDXR, HIGD2A, MAPK14, OLA1, SP2, DPP3, HECTD1, PSMG3, VPS51, TELO2, THOC1, CMTR2, DCLRE1B,
NUMA1, CELF1, STX5, PCBP1, DDX39B, KLF16, SREK1, NARS1, EIF5B, HNRNPM, NDUFAF5, CDC37, PFAS, GJB2, PKM, PSMC6, SEMA4F, UTP15, TRMU, BID, MARS1, RTTN, TKT, TRIM74, FNBP4,
PIGB, LPO, AKIRIN2, PYROXD1, PSPC1, EPS8L2, NMT1, AARS1, GADD45GIP1, UNC45A, UQCRFS1, STIP1, COG2, EFNA3, BRCA1, WBP11, ATP5MGL, TACC3, MRPL3, MTFMT, MRPL23, SPOP, COQ4, CFAP298, MLX,
RPS9, LRRC2, PDCL3, ARSA, FOXD4L4, PMF1, PPP2R3C, TLCD1, MRPL49, ZNF705G, ZNF778, H3C14, TAF5L, CRNKL1, HGS, RRP7A, DTL, OGFR, ESS2, PHF12, PSMA2, FARS2, DNAJB6, CEP152, ADAT3,
SURF1, INTS5, TRMT6, CBX4, TANGO6, PNN, SMG6, SMARCB1, RANBP1, COPG1, GRAP, TTF2, FSAF1, ZMAT5, USP14, MNAT1, SF3B3, CARS1, PNPT1, DNAJC8, TEX10, NOL11, PIGQ, FZD8, NUP43,
ZNF721, USP17L5, GATAD2A, MRPS10, POLR2F, PPP1R15B, CENPH, TAF1C, RPTOR, EXOSC3, SPCS1, GFPT1, IPO5, NOP53, CRKL, MRPS14, NOLC1, NDUFAB1, IK, ABCF1, OR5A1, NASP, ATP6V1G1, MTREX, PAM16,
PIK3C3, LRP5, NFRKB, NSA2, SRFBP1, PUM3, SMPD3, TADA1, STRAP, MOCS3, ACTR3, MTG1, RTF2, RFWD3, C3orf38, DUS3L, NAT10, MRPL43, SYTL1, SIN3A, XRCC3, LTB4R, GCN1, ADSL, TXN,
VPS33A, NOC2L, UBE2C, APRT, YPEL5, ZBTB7A, ATP6V1A, FAM86B2, SF3B6, RNF144B, TAF2, RPL5, RAD51B, FASTKD5, HSPE1, TSEN2, TM2D2, TIPIN, BCS1L, CDC73, DGCR8, KAT5, ZNF446, ELOC, TUBB4B,
MRPL4, MRPS2, MFN2, XRCC5, RFC1, MRPL27, NUP133, H4C11, RPL17, TRMT10C, MED10, ARMC5, TSFM, CHMP1A, ASF1B, SNRNP200, SMARCD1, RSAD1, ANAPC11, PRC1, RSPH6A, RNASEK, E2F3, PMVK, CCT3,
SLC16A1, SPNS1, MRPL45, CYB5B, GP1BB, TRA2B, THG1L, PCSK7, NUF2, SIVA1, RABGGTA, AATF, GAK, ZNHIT2, PRKRA, ERAL1, SUDS3, EIF3L, MYO1F, RABL2B, PHF5A, PRAMEF14, NDUFB4, MRPS18C, ZNF143,
TRAM2, KMT5B, TIPARP, NUDT16L1, PTCD3, CEP295, LSM3, PCDHA8, SCARF2, PDZK1, FASN, RCC1L, ACTR10, GMEB2, ACR, PAF1, LIG1, TAX1BP3, SLFNL1, STPG3, KEAP1, RNF4, PARD6G, U2SURP, DNM1L,
OGDH, KIN, CEP192, PCNX3, ZNF335, DDX19A, H2AC20, MRPL33, HS6ST1, VHL, TFRC, H3C2, YBEY, SLMAP, NOL10, COPS2, GNL1, POM121, RPS27A, REXO1, AP2M1, SRP14, TOMM70, LIPT2, EIF4ENIF1,
HEMK2, MPV17L2, PKN3, MED6, CENPK, SCYL1, MAT2A, MYO1E, PPP1R8, PPDPF, THOC7, EHBP1L1, TADA2A, RNASEH2B, PPAT, RARS1, ALG1, VPS45, TAF6L, IDI1, RIC1, CCDC86, SH3BP2, HDAC1, AMIGO1,
URGCP, MAP3K11, FBXL12, FLCN, NBAS, TBCA, ARHGDIA, NDUFA2, URB2, FRG2, PAPOLA, AKT2, PAXIP1, CXXC1, YEATS2, COG8, PRSS21, HOXA11, BSG, C11orf58, TBX21, GTF2H2C, PSME2, KIRREL2, NPY4R,
EIF5A, KDELR2, AFG2B, SNX22, ADO, ISYNA1, GMPS, THOC5, EARS2, MED28, ATP5F1D, SDHA, DEFB132, SCAP, ERG28, EIF3K, LAMTOR2, LINC03124, DAZAP1, ITGA5, TMEM151A, MEAF6, PITRM1, ANKRD52, COPS8,
MED22, CALHM2, TMEM38A, RBSN, ZW10, SAP130, ATXN7L3, MTERF4, BYSL, CTDSP1, ZC3H4, EIF4G1, EIF2S2, TUBGCP5, SEZ6L, LSM10, NUBP1, RPS17, MAU2, ZNF26, ARID5A, PPP1R35, BCAS3, FANCA, EIF3J,
CHRFAM7A, PIGM, SEC62, NUDT17, H2AC7, RSBN1L, LENG8, NDUFS7, PDCD5, MVK, POLR3C, HOXD13, VDAC2, KLF1, CHAF1A, ADAMTSL4, TPRKB, CDK11A, GTF3C2, PRPF39, MMS22L, AP2A1, SIRT4, CENPBD1P, KCNRG,
PWP1, UBE2J1, MRPS18B, BCL2L1, MRPS7, RRP1, SMN2, COX10, ANKHD1-EIF4EBP3, TRIO, GSDMD, SBDS, SPRR2B, LAMTOR4, ANKLE2, HSP90B1, P2RX7, MRPL41, VPS18, MCL1, DNAJB13, CWC25, NETO2, TMCO6, SLC13A2,
NCKAP1, LCE1A, DCTN4, TRAPPC12, COQ5, CSE1L, FGFR1OP2, MRPL51, SRRM1, TAF1D, LAMTOR5, LURAP1, NOL9, AMIGO3, MGRN1, OR11H4, IGSF3, PRP4K, GSTT2, PSMC1, DCTN2, TCFL5, ZBTB45, LIN52, QRSL1,
CFAP77, STX4, RAB43, FAAP24, SDHB, METTL3, SLC5A10, BET1, PHIP, TMEM53, YIPF3, MRPL13, RRP12, GTPBP3, RAD50, DIRAS3, TAF10, GEMIN2, CATSPER1, TMEM208, MRPL48, SEC13, ADM2, ANAPC10, COX17,
MMP24, DNTTIP2, PPCDC, ZMAT2, SARNP, DDX17, ERCC1, CYFIP1, DHX37, FAM229A, DDX51, AGO1, COQ6, ERBB4, PPP6C, MRPL30, RIT1, SP1, SYNCRIP, NOXO1, TP53INP2, ARHGAP11A, MAPK1, TRAPPC11, PGD,
HSBP1, EEF1G, LYZL6, ITGAV, RHOA, IMPDH2, LDB1, YJU2, PLGLB1, LGALS9B, YRDC, RBFA, POP4, TLE2, NSMCE4A, BAP1, USP36, C8orf33, CHTF8, WDR25, COX11, OAZ1, CLTA, KHDRBS1, CLDN9,
INTS10, FBXO41, SLC2A8, LCE3D, IPO7, CCDC169, NUP88, KDF1, RPP40, JMJD6, UQCRC2, EIF3E, AEN, FURIN, AGPAT2, SIPA1, MRPS34, RAB1B, ANKRD17, NOCT, ACSL3, NPM1, NAPG, ELAC2, IGFBPL1,
HAUS5, HOXD10, MDM4, CCNC, INTS4, STYX, ZNF92, NOPCHAP1, NDUFB6, INTS3, MRPL19, ZNF236, H2BC4, DNAJC9, ATP6V1C1, GPHRA, STOML2, TRPV2, TCERG1, CEP85, TCF25, S1PR3, ATR, CCDC62, RBM28,
MAP3K19, PPP1R13L, CCNE1, JMJD8, WDR26, PDGFB, THAP7, GOLGA2, QRICH1, SDCBP2, CASR, ARF1, MARCHF9, MALSU1, DNAAF10, ETHE1, M1AP, HASPIN, SUPT7L, NHP2, MYCBPAP, ATF4, EPRS1, PKN2, FANCD2,
UBTF, LDLR, BRI3, ACTR5, ATL2, AGAP9, MRPS22, PSMB6, IPO4, SYVN1, COL8A2, CTC1, PDS5A, ZNHIT1, DDX54, EHMT1, PRR5-ARHGAP8, RASA3, CIDEB, ARGLU1, TRAPPC10, RDM1, CEP350, HMGN2, PSMB9,
H2AC15, HARS2, DOCK6, POT1, CACNG1, ARPC2, TALDO1, HAPLN2, POMP, PDAP1, BMI1, CGB2, SRPRB, LOC7795, BORCS8, ANKRD39, DYNC1I2, RBM23, FH, TEKT2, TMSB10, PFDN1, UNC13D, SNRPA, KISS1R,
ROMO1, TBKBP1, TTI1, ZPR1, WAC
